AA-86-YY62_1uM
Homo sapiens, Harmonizome dataset NIBR DRUG-seq U2OS MoA Box Gene Expression Profiles

Dose=1uM, Clioquinol, Antiamyloidogenic Agents;Chelating Agents;Carbonic Anhydrase Inhibitors targeting CA12 (Novartis, 2788)

Link: https://pubchem.ncbi.nlm.nih.gov/compound/2788
Set type: drug perturbation
Association: gene-drug perturbation associations by differential expression of gene following drug perturbation
Measurement: gene expression by RNA-seq

Increased expression (13):
SF3B6, RPL37A, PPP3CA, ZNF565, EPHA2, MKRN3, PTK2B, OPN3, ADRM1, PRSS2, GTF2I, SP140, UBE2C

Decreased expression (1261):
EIF4G2 EWSR1 TPX2 MRPS10 ERG28 NPM3 TADA3 EIF2S2 IDS ORMDL1 RBFOX2 MCUR1 AKR7A2 ETFA TUSC3 RPL21 PARP1 EIF2B5 ATP6V0C MAGEA11 DNAJB2 TEDC2 LRIG1 TXNRD1 BTG3
HNRNPM UBTF PDK2 AGTRAP GET4 POLE3 PINK1 LRRFIP2 UBE2K GLRX AAGAB ZCCHC24 MRPL44 RAB7A SMIM7 LUC7L PGK1 AAAS EID2 SMIM29 SCAND1 RRM1 CARHSP1 DLGAP5 RRM2
POLE C12orf75 FAM168B ELAVL1 AATF RGS10 TMEM160 CHAMP1 ACTL6A SIVA1 HNRNPH1 UBE2Q1 PSMF1 BRD2 KIAA0930 PEA15 RPAIN PDHB GSK3B HYLS1 MEPCE SLC35B1 ANAPC16 HDAC1 CENPF
IER5 SYCP2 MYL12B COQ9 PDCD11 SENP3 YWHAQ DHRS2 RFC2 NDUFAF2 PSMD4 PDAP1 POGK SLC39A13 BLCAP PRCC AP2A1 CBY1 NOL7 SFXN1 BRK1 TYMS PDZD11 HIKESHI CHLSN
TMX4 GALNS PCLAF DBF4 EIF2B1 RMND1 SPNS1 TSPYL5 TMEM50B ILF2 LSM1 VGLL4 ARLN ISCA2 CTSA TUBA1B CELF1 COMMD4 EIF4B CDC25C FXR1 POLD2 GTF2B EXOSC6 COPB2
TP53BP2 RPS3A USP24 FKBP2 MANEAL WRNIP1 BNIP3 TNFSF9 FJX1 POC1A GART CSTF1 TCEAL4 GPT2 OCIAD1 PARD6G BLOC1S6 CBR1 PUF60 CAMK1 MSL1 LONP1 YWHAH CENPO LSR
RPS10 NEFL EIF4A2 CHCHD2 JPT1 MED20 DFFA TFG METTL23 MAP1LC3B OCIAD2 SRSF8 EIF2AK2 CLPTM1L EEF1A1 ENOPH1 FPGS IL10RB STK40 ANKRD54 CPSF6 COPS2 FOXD1 PLP2 FOXJ2
MKI67 BTG2 STK32C UBB TIMM10B NUDT21 CASP3 THOC7 DYNLL2 COPS7A DUSP28 USP34 ATP5F1A PPP1R11 NFATC2IP YRDC LYRM1 TUBA1A GGCT PPP1CA TMED9 FBLN1 STRBP PIGH EIF2AK4
LDHA CSAG3 NUP54 SFXN3 ZKSCAN5 ANLN TPI1 TXNL4A SERTAD1 CDK6 PRKAR1A ANXA5 SNX11 ANP32E EIF2B4 MAD2L2 PSMA7 TUBB4B SLC25A1 MAPK8 PRDX3 FRMD5 TRIM44 STIP1 MRPS34
IFNAR1 RPS8 DST EIF3B POFUT1 PLK2 TMEM219 GNL3 LDHD RPL7 DRG2 ATP6V1G1 RAN SEC61A2 DTYMK TELO2 SEPTIN6 YBX1 OGA RUNX2 GOPC DNAJA1 MOB4 CALD1 RNF8
TNIP2 NSDHL WSB2 GOLGA7 SUPT5H UBQLN1 MROH1 WWC2 CYB561 RPL11 FBXO28 DSN1 PELO KIFC1 LAMP2 ERBIN LIX1L NPM1 SEC23B COPB1 PHF23 DEPP1 S100PBP YWHAE DBI
HSPA1A PTPN18 NASP BFAR TRAF5 ARFIP2 ZMYM4 UAP1 APEX1 CLCC1 SPAG5 CFL2 PTK7 TCFL5 SAPCD2 PIGM MRPS16 PXDN NUCB2 BID CHMP7 ACOT7 SLC25A3 RCCD1 KCTD14
NUAK1 ATP5F1D KLHL42 SNRPG HNRNPC PIP5K1A LETM2 BANF1 SVBP ARPIN-AP3S2 PPP1R35 CREB3L4 MED8 APPBP2 MAST2 FOXM1 UNC45A C19orf81 DEGS1 USP28 ARF6 RAI1 AZIN2 NAT10 INTS1
RPL4 SCAMP2 CD63 UCP2 CCNB1IP1 PRKCZ PITHD1 CITED2 ATP6AP1 HTRA2 ARFGAP3 ZMYND19 COX15 CDK4 PRELID3B PLIN3 TTPAL PCNX4 TPT1 DNAJB6 SMAD5 POTEF NDFIP1 IER2 PSMA3
CALM2 THYN1 TUBA4A GGH UNG ZNF581 CRK SNX12 FAM53C FLAD1 DNMT1 EZH2 TARBP2 MELK MOB1A B4GALT3 TRRAP B4GALT5 ID3 MXRA7 SNN EFHD2 ITPA TOMM70 EXOSC3
OCEL1 GIGYF2 TUBB6 SNRPC RNF41 NUDC IFT38 COMMD5 RPL10L LZIC CEP41 ZNF207 C6orf89 P4HA2 RAP1B MTOR TXNDC9 BLMH CINP SF3B5 ARL2BP HNRNPH2 KPNB1 MOV10 DHCR7
HERC1 PMEPA1 FUNDC2 RPS12 ENO1 CD81 GRPEL1 DCP2 SEMA4F PDIA4 NAA38 RAB4A ZNF280D TIAL1 ZNF771 RELA VARS2 SLC31A1 KRTAP2-3 RXRB PRKD1 PDS5A SPTLC1 CD46 ACSS2
NDUFB2 VPS72 TMSB10 HMGN1 RMI2 SMIM13 AGGF1 FHL2 SH3BP4 MRFAP1 DCBLD1 PPP4R3B ABHD10 LSM4 QRICH1 PMPCB C1GALT1 SRP14 MYC CCDC97 RPL6 SMUG1 REXO4 PRKX WBP1L
RMDN3 BIRC5 TMEM59 TMEM54 CMC4 BLOC1S1 EXOSC5 NRF1 SPIRE2 ARMC1 CBX4 GNAI1 GAMT ABCF3 LRRC47 SUPT4H1 RNMT CNOT9 MRTFB GGA2 TSLIG2 SAMD8 RHOA TEAD4 CLEC11A
BTN3A3 GM2A CENPT HMGCL RRAGA RASGRF1 SNX1 ZNF586 N4BP2L2 ZNF268 SEC22C GDF11 CHORDC1 GBE1 KDM2B EML4 ZWILCH HENMT1 SPARC DPCD BCL2L13 TCOF1 SFR1 PROSER2 POLDIP2
JMJD7-PLA2G4B TPM4 CKAP5 KIAA2013 M6PR SAMD4A PEX13 PLPP3 HLA-A TSEN54 RFC5 FBN2 SDF4 SUN1 MIMS1 GNAS TSLIG3B NOTCH2NLC RBM3 RND3 PDHX MGME1 CMTM3 EMG1 UBE2J1
PTCD3 CDC123 ZFYVE19 GATAD2A MRPL35 SPRYD4 HDAC5 NTAN1 SUCLG2 NKIRAS2 CAP1 SLC38A10 ERH COA3 RPL23 MYOM2 PPIA SPTB MED28 KNOP1 BCL10 STAG2 CRLF3 RPL19 NDUFA2
UBE2D4 SH3GL1 TMEM170A LAPTM4B BMP1 C12orf76 OGG1 USP21 ZNF664 TUBB GPX1 COL12A1 WDR43 TENT5B PRDX5 NUP107 PJA1 RBM19 OSBPL10 WNT5B KIF4A NDUFB11 RPE RNF24 UTP11
SRPX CDT1 CPLANE1 GTPBP1 SNRPB2 C19orf53 ABHD17B ECI2 CDC42SE1 RPS23 UBP1 NPFFR2 NME4 UNKL VMA21 PNKD DOCK5 PDCD5 TBC1D13 MRPL41 TRUB1 WDR76 RBM22 CEP250 MB21D2
CPSF7 TRAPPC4 GDE1 DNAJC15 MCTS1 TIGD2 NKAPD1 PHF8 CEP57 RTCB ORMDL3 ZKSCAN1 PNMA1 CDC16 CLDN4 TIMM29 MLH1 SMAGP MAGEB2 EXOSC4 MRPL48 ZNF76 METAP1 FANCC MCMBP
C1QL1 EBNA1BP2 SLC50A1 NIN MCRIP1 BLVRA F2R TERF2IP DNAJC5 RABL6 NUMA1 LMAN2L ALAS1 N4BP1 RPL10A GLO1 SREK1 IMPDH1 HBS1L MED22 CHID1 SPSB2 PSPC1 EIF3J EMILIN2
COX18 PMPCA COG2 B2M TRIM14 AKT2 SNRNP40 PNPLA2 SSRP1 FOCAD CYB561D2 ARL5B PAXBP1 NUSAP1 LIAS RSAD1 PER3 TEX264 SET UBC CHCHD1 CHCHD6 CALM3 B9D1 SAR1B
CCDC167 ZNF451 DNAJC11 NBR1 PXMP4 SIX5 DPM3 DDX39A ANXA2 MDH2 COX7A2 MRPL37 CYCS PPP1R14C METTL5 ASB6 NUTF2 SENP6 TAF11 MRPL24 RRAS THAP7 MRPS18B AKIRIN2 ARL5A
JPT2 SRFBP1 NSUN2 NRAS BPHL PCBP4 NLRP2B NELFA MAD2L1BP DYNC1H1 SOS1 XAGE5 SRSF9 DCTN2 VKORC1 PHF20L1 ESD LRRC75A VPS53 MTFP1 ZHX1 ASCC1 EXT2 SMC5 MRPL57
DYSF DDX23 UTP14A MRPL19 ALKBH3 TACO1 RALY CAND1 SLC25A24 RPP25L ZNF7 NDUFAF4 FSTL1 AIFM2 MLLT1 CHURC1-FNTB CTNND1 RAD9A AEBP1 LSM2 PITPNB CCDC127 C17orf58 EGFLAM KBTBD4
RBM15 ATP1B3 PLEKHB2 SEPTIN8 MGST3 CCDC24 PHF1 GALNT2 RNF145 STXBP6 TEX30 HSPD1 HSBP1 C19orf12 CHMP2B MRPS25 UROS PDIA6 MBNL1 RPS13 CERS6 EIF3K B3GALT6 RHOT2 SERPINE2
NELFCD DOK1 HYOU1 SSH3 FXN SELENOH MTPN PEAK1 RAB5IF MRPS5 FUBP1 GLTP CERK SFXN2 CD2BP2 SELENOM PPP6R3 DOLPP1 TMED5 CCNI RBM15B INTS5 ATL3 SLC2A8 STX8
STAT3 LRRC37B AVPI1 PRRC1 ZFAND2A NDUFAB1 MARCKSL1 SDHAF3 FKRP PKP2 SLU7 CLINT1 KDM5A MN1 YBX3 CHMP6 FTH1 DGAT1 SETD7 MYCBP2 CLTA RHNO1 UCK1 VPS54 SMIM20
GPBP1 VAMP8 IFNGR1 ACTR5 BMPR2 TMEM87A MACF1 NUDCD1 KTN1 STK16 MFAP3L TRIM35 MVD ATP5PF VTI1B ZMIZ2 SND1 EFNA1 NUP155 SYTL1 SYNJ2BP CCDC43 WDFY2 ATP5MC3 RNASE1
PUS10 USP25 C1orf216 CPEB1 CRELD2 ADI1 RPL27A GRK3 METTL1 SIPA1L1 PRMT1 CAPN2 USP3 TCEAL8 RXRA PTPRA SCD OGDHL EPB41L5 GSK3A EXOSC8 SUGCT CLPX LIMS1 PRKAG1
PLCB3 KLHDC8B ZFAND2B AGFG2 ARFGAP2 NR1D2 SREBF2 RTN4R AP1B1 CCDC117 KDM3B KATNBL1 PRKAR2B NDUFB9 ZDHHC16 CNN1 PWWP3A LSM6 PRPF19 GMFB RSL24D1 GTF3C4 FBH1 RPL35 TM9SF3
TBL3 PARVB YY1 RTF2 ILRUN CKB UQCRC1 EXO5 TRIP12 NFKBID DYRK3 CTR9 ATP5MC1 MLF2 IFRD1 CACNB3 XTBD1 C11orf71 PMM1 UFSP2 MPHOSPH9 MCM3 NSD3 TCF7L2 TGFBI
KPNA3 UBE2E3 DEPDC1B INTS12 ZNF622 ATP6V0B NDUFB5 FANCI SLC30A6 SLC25A28 SNAP23 MTMR10 CYFIP2 ARHGAP10 GMPPA NUBP2 ZW10 UBE2D3 UBE2H GUF1 NINL RIC8B TRADD TNKS2 ACADM
ZMYM3 HSP90AB1 SH3BP5 MAGEA1 SLC25A17 BNIP3L SETD6 C19orf25 MAGEA8 NPPB HACD3 INPP4A BZW1 PSMD9 MAGED4 MFN2 TRIM32 PPP5C MED25 NOL10 LRRN1 ATP5F1B SLITRK5 DNAJC7 MPHOSPH10
SLBP SRPK2 TMEM106C GTPBP4 C16orf95 FECH SIPA1 ROCK1 HNRNPK RHOBTB3 UQCR11 CREBL2 MAGEA6 ZBTB3 IVD MKRN2 CDK13 LDHB ACTR1A EPS8L2 PCYOX1 DYNLL1 MMP24 HNRNPUL2 SELENOW
RAB27A IFI27L1 IFI30 SAR1A BSDC1 COX5B EMC10 MIB2 WBP4 UBAC1 SNAP47 UBL5 CERS2 DHX36 VAMP7 ZSCAN18 UACA WDR3 TMED10 SDC2 PTGFRN SGK1 VSIG10 CCDC69 COPS6
PELP1 ECHDC1 CHCHD5 MRPL46 MTMR3 EIF6 SH3BGRL3 RPAP1 RHBDD3 ORC5 EPB41L4B CNIH4 LDLRAP1 GABARAPL1 UBE2Q2 AASDH GPHN TTC31 TM9SF4 GEMIN7 ZNF384 ARL6IP1 UBAC2 STX6 HSD17B4
DNAJC1 GLOD4 POLD4 NEDD8 COL4A1 EPHB2 ARID5A GABARAP FZD2 RAB32 SPAST RRP1B RRM2B MAGEA3 TSR2 HSPA4 IL2RB MUSK FDFT1 MOGAT2 TMEM186 NCLN PFKFB4 CAMSAP2 HDAC6
NRM PSMD13 LAMTOR5 FOXP1 R3HCC1L CTDSPL2 HSPA12A E2F7 SLMAP ACAA1 UTP25 PDCD10 RPL15 DNAJC8 RNF181 DERPC EPHX2 STYXL1 VPS36 CLTC SPATS2 TRIM5 CYP26B1 NUCKS1 DDX56
TANC2 VDAC2 MAGED1 UBE2V2 PFDN5 LRR1 LSM5 PPM1G GSTK1 CENPE SMIM19 MLLT10 NAGA WDR89 CCNQ SLC44A1 IDH2 ST20-MTHFS SRGAP2B PRCP SOD1 PLEKHG2 CUL4B PSMB5 LYRM4
OGFOD1 LRRC57 TRAPPC2 OARD1 RPEL1 EIF5 UBE2M ZNF106 LBR RUSC1 RAB18 CENPW BHLHE40 RIMKLB RSRC1 BCKDHA RBMS2 PGM2 MFN1 CDC5L GNE EVA1A NELFE PCCB SNRNP25
PFDN1 PRPF38B EFCAB14 TYW2 PDLIM2 SDHAF1 DIS3L TAOK1 PRXL2C AASDHPPT PDF SIRT2 HMG20B MAP4K5 P3H3 ZMAT2 UBFD1 WDR45 TMEM141 AKR1B1 TM7SF3 INSIG2 CANX SART3 PREPL
PRAME SAV1 RPL22L1 CDK8 C8orf88 MAGEH1 LAMTOR3 BZW2 EDA2R OSBPL8 PTMA SYT12 CCT5 HAPLN1 MOSPD3 HPRT1 R3HCC1 MRPL18 TOPBP1 YY1AP1 UFM1 C1orf174 ESYT2 LGALS1 COPRS
NAP1L1 SHOC1 ENOSF1 AP1S2 PTGES2 NUDT13 PEX16 AGPAT2 ACTN1 C1orf50 LETMD1 MRPL20 ATP5PB DCTN4 AACS CD40 PHACTR4 PPP3CB ZCCHC10 AURKA VAPA CDC25A ERVK3-1 FAM168A MPC1
PLGRKT NFYA CACYBP SYCE1L KYAT1 WWOX ZMAT5 CHMP4B SALL2 NACA TMCO1 PIGV USP1 PTPN12 UXT PDE12 BLOC1S2 COL27A1 CALCOCO2 PGRMC2 RTL6 ULK1 CNEP1R1 STRADA TXLNA
AKIRIN1 ACAD9 SYNGR2 NDUFAF8 SMC1A CCNK SLC35A5 MTHFD2 RGCC GZF1 ZNF33B
